# OTS514_NCI-H596

Organism: Homo sapiens
Source: Harmonizome dataset Tahoe Therapeutics Tahoe 100M Perturbation Atlas
Set type: drug perturbation
Association: gene-drug perturbation associations by differential expression of gene following drug perturbation
Measurement: gene expression by RNA-seq

OTS514 perturbation in NCI-H596 cell line (Tahoe Therapeutics)

Increased expression (42):
EGR1, PDE4D, FNDC3B, TRIO, NKD1, PSD3, PDIA3, HSPA5, ATXN1, COL5A2, GBE1, DST, GOLGA4, MYO1E, CD55, MMAB, PABPC1, FAT1, EFNA5, EHBP1, PTEN, MED13, EEF1G, NDRG1, GCC2,
HMGA1, H3-3B, DYNC1H1, ZBTB20, RPS25, HSPD1, ACTG1, PHLDA1, TTC3, RPS8, MSI2, RPL35A, ARB2A, HNRNPA2B1, HSPA9, JMJD1C, TPM4

Decreased expression (61):
VIM, ERO1A, GAPDH, ZNF292, TPT1, HSP90AB1, SLC2A3, RTN4, PTMA, RPS3, RPL23, SERPINE1, FN1, ADAM10, PARD3, SLC38A2, CCNI, HSP90AA1, PGK1, HDLBP, RPS27A, HSP90B1, TENM3, NUP58, UBC,
UBE2D3, LMNA, IMMP2L, EXT1, VMP1, RPL9, CTNND1, HNRNPD, RPS19, VCL, RLF, LDHA, ANXA2, TMSB10, PRKDC, GLG1, GPC6, PKM, CALM2, POTEF, AKAP12, ACTN4, PTGES3, EEF2, MTDH,
DSCAM, ENO1, PARP4, RPS29, NAMPT, FTL, BIRC6, CALM1, BPTF, WAC, ARHGAP32
